# BA-38-MT25_0.01uM

Organism: Homo sapiens
Source: Harmonizome dataset NIBR DRUG-seq U2OS MoA Box Gene Expression Profiles
Set type: drug perturbation
Association: gene-drug perturbation associations by differential expression of gene following drug perturbation
Measurement: gene expression by RNA-seq

Dose=0.01uM, (2R)-3-[4-[(E)-3-[4-[(2-ethyl-5,7-dimethylpyrazolo[1,5-a]pyrimidin-3-yl)methyl]phenyl]prop-2-enyl]piperazin-1-yl]propane-1,2-diol (Novartis, 68378925)

Increased expression (11):
TMEM258, C19orf33, UBC, RPL35, LGALS1, KLB, PTRHD1, UPP1, UXT, MRPL41, NDUFA11

Decreased expression (1):
- SEC23A (SEC23 homolog A, COPII component)

Link: https://pubchem.ncbi.nlm.nih.gov/compound/68378925
